Organism: Homo sapiens
Source: Enrichr library LINCS L1000 Chem Pert
Set type: genes differentially expressed after treatment with a drug or compound
Resource: https://clue.io/

Up-regulated or higher (74):
ASMT, GPR65, FAM184A, APBB2, KHDRBS3, CDK5, IFNA2, SOS2, VIPAS39, APPBP2, CDC14B, BAIAP2L2, KAZN, CPSF6, PRY, G3BP1, FBXL6, AIMP2, CCL17, AQP4, DR1, MAU2, FKBP1A, CLASRP, ATP6V0C,
DNAL4, AMZ2, AMT, KAT7, HRH4, CFLAR, BRCA2, HNRNPL, KNL1, APOOL, CPNE6, PHKG2, KIF18B, DPT, HLA-DQB1, FAM50A, BAZ2A, GRB10, WASHC3, BUB1, BBX, ATXN7L1, CYP2A7, SNX13, ACTL7A,
ASB9, ALG12, ETS2, RAB27A, CD7, CTDSP2, CREBBP, PLEKHM1, TATDN2, IGF2R, ISG20L2, RNGTT, CRB1, ASPH, ABHD5, ATF7IP, GNAS, APOC4, APEH, LYN, ASGR2, GNG5, ZNF160, HLA-DRA

Down-regulated or lower (75):
NISCH, IMPDH1, TMA16, ENDOU, FCMR, HLF, PRX, BNIP3, CREB3L1, PLXNA1, TXNRD1, TBC1D1, PCLAF, REEP4, WNT7A, NPEPL1, IFT81, CXCR4, FGF14, BTK, EDA2R, RREB1, CAPG, ZSCAN5A, OGFOD1,
ITCH, NOX4, ID3, NPAT, ALOX5, HSPH1, CRY2, COASY, ATP2B2, PROM1, PLEKHJ1, ANP32E, SOX11, ESRRA, RB1, NQO2, FASTKD5, XPNPEP1, KCNK5, RPA1, IARS2, AP1M2, ZSCAN2, WSB2, ZNHIT6,
CALU, CSN1S1, MAPK13, ITGB5, PCMT1, ZNF10, HK1, EYA2, ZNHIT3, EHD2, LPCAT4, ARTN, ID4, HAVCR1, TRPM3, DTNA, HLTF, LMF1, ATG9A, PI3, IQGAP1, HUS1, MELK, FUBP1, ZSWIM1

Set: CPD003 MCF7 6H-alprostadil-10.0
